BRD-K12343256_trametinib_MCF10A_3_h_1.11_um
Homo sapiens, Harmonizome dataset LINCS L1000 CMAP Signatures of Differentially Expressed Genes for Small Molecules

Set type: small molecule perturbation
Association: gene-small molecule associations by differential expression of gene following small molecule perturbation
Measurement: gene expression by L1000 assay

Increased expression (45):
- 1060P11.3
- ANO10 (anoctamin 10)
- BEX4 (brain expressed X-linked 4)
- C1R (complement C1r)
- C1S (complement C1s)
- CLIC3 (CLIC family member 3)
- CPA3 (carboxypeptidase A3)
- CRYAB (crystallin alpha B)
- CSTA (cystatin A)
- CXCR4 (C-X-C motif chemokine receptor 4)
- DAPK1 (death associated protein kinase 1)
- DCN (decorin)
- DUSP1 (dual specificity phosphatase 1)
- DUSP22 (dual specificity phosphatase 22)
- EMX2 (empty spiracles homeobox 2)
- ENPP2 (ectonucleotide pyrophosphatase/phosphodiesterase 2)
- FGFR3 (fibroblast growth factor receptor 3)
- FOCAD (focadhesin)
- GAS1 (growth arrest specific 1)
- GPNMB (glycoprotein nmb)
- H1-2 (H1.2 linker histone, cluster member)
- H2BC8 (H2B clustered histone 8)
- HLA-DPA1 (major histocompatibility complex, class II, DP alpha 1)
- HMG20B (high mobility group 20B)
- HSPB8 (heat shock protein family B (small) member 8)
- ID2 (inhibitor of DNA binding 2)
- IL11RA (interleukin 11 receptor subunit alpha)
- LUM (lumican)
- MATN2 (matrilin 2)
- MTSS1 (MTSS I-BAR domain containing 1)
- MYCL (MYCL proto-oncogene, bHLH transcription factor)
- NUPR1 (nuclear protein 1, transcriptional regulator)
- OSR2 (odd-skipped related transciption factor 2)
- PDZD2 (PDZ domain containing 2)
- PHACTR2 (phosphatase and actin regulator 2)
- PIK3C2B (phosphatidylinositol-4-phosphate 3-kinase catalytic subunit type 2 beta)
- PLIN2 (perilipin 2)
- PTGDS (prostaglandin D2 synthase)
- RETREG1 (reticulophagy regulator 1)
- RGS2 (regulator of G protein signaling 2)
- SELENOP (selenoprotein P)
- TSC22D3 (TSC22 domain family member 3)
- TSPAN13 (tetraspanin 13)
- VAV3 (vav guanine nucleotide exchange factor 3)
- XIST (X inactive specific transcript)

Decreased expression (105):
SFRP1, OPHN1, COL5A2, ALDH1A3, FOSL1, DCBLD2, CX3CR1, PDGFA, SOX9, F3, SERPINB2, EPHA2, EGR1, SLC25A13, SPRY4, IGF2BP3, MT1HL1, SPP1, TLR4, ELK3, CCND1, RPIA, DUSP4, HES1, AMIGO2,
MT1G, ACTG2, BMP2, PHLDA1, EREG, TNFRSF12A, KCNN4, CST1, KLF10, DUSP7, SLC16A3, SLC43A3, TFPI2, CHI3L1, IER2, NT5E, RPS4Y1, DKK1, ENC1, SATB1, TGFB1, BHLHE40, CRYBG1, EGR3, KCTD14,
SDC4, ANXA10, G0S2, NET1, HP, ADORA2B, CXCL8, TRIB2, HBEGF, PLAUR, DUSP5, PHLDA2, EIF1AY, RGS4, TNC, SERPINA1, DDAH1, MT1X, STC1, MAFF, HMGA2, LDLR, VEGFA, KDM5D, DUSP6,
MT1H, SPRY2, SFTPB, F2RL1, GEM, DDX3Y, ETV5, PLAU, LGALS3BP, POSTN, STX1A, SLC20A1, MT2A, MT1E, PRSS3, SMAD3, TSPAN8, MYC, PTN, ARHGEF2, LIF, PRSS2, COL6A1, PNMA2, NTRK2,
TM4SF1, IER3, NRP1, FHL2, PLAT
